Lidocaine (hydrochloride)_SW 1088
Homo sapiens, Harmonizome dataset Tahoe Therapeutics Tahoe 100M Perturbation Atlas

Lidocaine (hydrochloride) perturbation in SW 1088 cell line (Tahoe Therapeutics)

Set type: drug perturbation
Association: gene-drug perturbation associations by differential expression of gene following drug perturbation
Measurement: gene expression by RNA-seq

Increased expression (100):
MYH9, GAPDH, CD44, LOC112694756, SERPINE1, FN1, COL6A3, TRIO, EXT1, ITGA2, AHNAK, HIP1, FLNA, MACF1, HMGA2, STC1, HNRNPA2B1, ROBO1, UBC, ZSWIM6, HOOK2, PLEC, FNDC3B, NAV1, MYO10,
LRRFIP1, SDC4, WNT5A, PRSS23, CD59, AKAP12, EEF2, COL6A2, FAM20C, MT1X, ZBTB20, SMAD3, IMMP2L, SOD2, KYNU, ENO1, RUNX1, TPT1, FBXL7, PLOD2, NCOR2, NAV2, SPTBN1, ECE1, ITGA3,
MAP4K4, MRTFA, GLIS3, GSE1, HIVEP2, COL5A1, MBNL1, ABLIM3, AKAP13, SLC38A2, HIPK2, PTPN14, CTNNA1, BMPR2, COL7A1, RPL3, PRELID2, TNIP1, USP34, JARID2, SEPTIN9, EIF4H, BPTF, RABGEF1, CDH11,
HDLBP, TAPBP, VPS72, ATXN1, ERRFI1, PHC2, MT2A, TMSB4X, MAP1B, TNS3, RPL15, SIPA1L1, PPP1R15A, PALM2AKAP2, MCL1, HIVEP3, LDHA, RPL37A, GBE1, GFPT2, PPIA, MPRIP, PMEPA1, HSP90AB1, PPFIBP1

Decreased expression (100):
- IGFBP3 (insulin like growth factor binding protein 3)
- TMSB10 (thymosin beta 10)
- FTL (ferritin light chain)
- HSP90B1 (heat shock protein 90 beta family member 1)
- HLA-B (major histocompatibility complex, class I, B)
- FTH1 (ferritin heavy chain 1)
- COL1A2 (collagen type I alpha 2 chain)
- VIM (vimentin)
- COL1A1 (collagen type I alpha 1 chain)
- CANX (calnexin)
- TMEM165 (transmembrane protein 165)
- SPARC (secreted protein acidic and cysteine rich)
- LMAN1 (lectin, mannose binding 1)
- NAMPT (nicotinamide phosphoribosyltransferase)
- B2M (beta-2-microglobulin)
- F3 (coagulation factor III, tissue factor)
- TTC3 (tetratricopeptide repeat domain 3)
- RAB1A (RAB1A, member RAS oncogene family)
- RPL35A (ribosomal protein L35a)
- TMEM158 (transmembrane protein 158)
- S100A9 (S100 calcium binding protein A9)
- TENT5A (terminal nucleotidyltransferase 5A)
- KDELR2 (KDEL endoplasmic reticulum protein retention receptor 2)
- EDIL3 (EGF like and discoidin domains 3)
- SRP54 (signal recognition particle 54)
- COL3A1 (collagen type III alpha 1 chain)
- GOLGA4 (golgin A4)
- LOXL2 (lysyl oxidase like 2)
- COL5A2 (collagen type V alpha 2 chain)
- RNF145 (ring finger protein 145)
- P4HB (prolyl 4-hydroxylase subunit beta)
- RPS23 (ribosomal protein S23)
- TMEM263 (transmembrane protein 263)
- PDPK1 (3-phosphoinositide dependent protein kinase 1)
- RPLP1 (ribosomal protein lateral stalk subunit P1)
- ADAMTS6 (ADAM metallopeptidase with thrombospondin type 1 motif 6)
- PGK1 (phosphoglycerate kinase 1)
- RPS6 (ribosomal protein S6)
- DDX1 (DEAD-box helicase 1)
- RPS19 (ribosomal protein S19)
- HLA-C (major histocompatibility complex, class I, C)
- PDIA3 (protein disulfide isomerase family A member 3)
- RTN4 (reticulon 4)
- PDXDC1 (pyridoxal dependent decarboxylase domain containing 1)
- CDH13 (cadherin 13)
- CADM1 (cell adhesion molecule 1)
- HYCC1 (hyccin PI4KA lipid kinase complex subunit 1)
- CXCL8 (C-X-C motif chemokine ligand 8)
- FAM13A (family with sequence similarity 13 member A)
- USP9Y (ubiquitin specific peptidase 9 Y-linked)
- PLCB4 (phospholipase C beta 4)
- CERT1 (ceramide transporter 1)
- COG5 (component of oligomeric golgi complex 5)
- TOMM7 (translocase of outer mitochondrial membrane 7)
- TPM4 (tropomyosin 4)
- MON2 (MON2 regulator of endosome-to-Golgi trafficking)
- ARHGAP12 (Rho GTPase activating protein 12)
- CSGALNACT1 (chondroitin sulfate N-acetylgalactosaminyltransferase 1)
- MAP4K5 (mitogen-activated protein kinase kinase kinase kinase 5)
- MAP2K4 (mitogen-activated protein kinase kinase 4)
- PLEKHA2 (pleckstrin homology domain containing A2)
- ARF4 (ARF GTPase 4)
- VDAC1 (voltage dependent anion channel 1)
- PPIB (peptidylprolyl isomerase B)
- COL11A1 (collagen type XI alpha 1 chain)
- IKBIP (IKBKB interacting protein)
- WASF2 (WASP family member 2)
- DSTN (destrin, actin depolymerizing factor)
- IBTK (inhibitor of Bruton tyrosine kinase)
- SLC6A8 (solute carrier family 6 member 8)
- KDM5B (lysine demethylase 5B)
- PGM3 (phosphoglucomutase 3)
- ERO1A (endoplasmic reticulum oxidoreductase 1 alpha)
- ZMYM2 (zinc finger MYM-type containing 2)
- RPL34 (ribosomal protein L34)
- CAP1 (cyclase associated actin cytoskeleton regulatory protein 1)
- GCC2 (GRIP and coiled-coil domain containing 2)
- GORASP2 (golgi reassembly stacking protein 2)
- BASP1 (brain abundant membrane attached signal protein 1)
- DTNA (dystrobrevin alpha)
- MYADM (myeloid associated differentiation marker)
- FHIP1A (FHF complex subunit HOOK interacting protein 1A)
- GARS1 (glycyl-tRNA synthetase 1)
- EGR1 (early growth response 1)
- ESYT2 (extended synaptotagmin 2)
- TBC1D32 (TBC1 domain family member 32)
- KPNB1 (karyopherin subunit beta 1)
- ZMIZ2 (zinc finger MIZ-type containing 2)
- MAGT1 (magnesium transporter 1)
- KMT2E (lysine methyltransferase 2E (inactive))
- UBAC2 (UBA domain containing 2)
- PDIA6 (protein disulfide isomerase family A member 6)
- SENP5 (SUMO specific peptidase 5)
- CDC27 (cell division cycle 27)
- PHC3 (polyhomeotic homolog 3)
- SEC61A1 (SEC61 translocon subunit alpha 1)
- CTNND1 (catenin delta 1)
- ENO2 (enolase 2)
- HLA-A (major histocompatibility complex, class I, A)
- TASOR2 (transcription activation suppressor family member 2)
